Organism: Homo sapiens
Source: Harmonizome dataset CM4AI KOLF21J CRISPRi Gene Perturbation Atlas
Set type: gene perturbation
Association: gene-gene perturbation associations by differential expression of gene A following perturbation of gene B
Measurement: gene expression by RNA-seq

Increased expression (238):
NPFFR1, VSTM1, UNC93A, ZNF222, ZFP57, MLIP, DLX4, DQX1, C2CD4B, OOSP1, TMPRSS12, CLCNKB, NAT16, GLIPR1L2, NIM1K, LOC112694756, SULT6B1, FCER1G, TSHZ1, ENTPD3, CYP27B1, ZNF831, OXT, OR6A2, SLC6A2,
NACAD, OR10A2, TMEM191B, RRAD, TM4SF20, SYCP1, KRT23, HTR5A, CLEC12A, NOTO, FOXL1, ZNF662, CYP2E1, HGD, FGD2, CASP5, LRRC56, GADL1, MS4A15, EDDM3B, TMEM217, KHDC3L, PPP1R3A, NPIPA8, ATOH1,
ADGB, C12orf71, PAX7, SLC22A13, BMP8B, GDNF, PRDM13, RSPO3, TNFSF18, ADAD2, NMUR2, CPNE8-AS1, SLC7A13, GPX5, HBG2, GPR31, PNLIPRP1, KRT80, ABCC11, TSPAN8, C15orf62, CCDC9B, CPHXL2, TBXT, CSP2,
LOC122526780, MINDY4B, LHFPL7, IQCN, CFAP206, SPDYE9, DUSP29, CIROP, SDR16C5, DLK2, GOLGA7B, CYP3A4, CALCA, SCN10A, AGT, DAO, CLEC3B, SLC35D3, CAPN14, OVOL3, GZMM, OR6K3, CFAP52, ASIC4, GDF7,
FRK, SAMD15, PGA5, C7orf57, CCR4, MYOG, DDX43, FITM1, NOG, LRTM2, SERPINB11, THTPA, CXCR4, CDHR2, FAM163A, WFDC6, FAM177B, PKDREJ, ERICH4, AKR1B10, SLITRK1, PLGLB2, NTSR2, PRSS55, PDCD1,
HSPB9, CPO, GBA3, HS3ST6, ART1, NIPAL4, KCNF1, C8G, HTR1B, PNLIP, PENK, MYLK2, GPR150, KCNA7, CLEC18B, GOLGA8R, CFP, SAMD5, KLK7, APOC4, HUS1B, PSKH2, FAM209A, DRD5, DENND2A,
WNT7A, LMOD2, CHI3L2, P2RX1, PHOX2A, TGM4, AQP1, APOL3, CACNA2D4, HIGD1B, OR6B1, A1CF, NRGN, CRHBP, OR51I2, TMPRSS13, TGM2, ANXA8, BTBD19, KCNK15, DCSTAMP, HSBP1L1, PFKFB1, FSTL3, TXNDC15,
CCDC12, TEC, NUP88, TAF12, CLDN23, MRPL53, SPATA16, TRAF3IP2, AK6, LIN52, SRRD, TMT1B, TERF2IP, KLF15, CUL5, HFE, LONRF2, RNF227, KDR, LIG3, CENPU, MALT1, TMEM269, RGL2, NCBP1,
ELMO1, CYP2U1, KIF11, LNPK, TRAM2, TNS3, YEATS4, SLMAP, APBA1, BEST2, DEF8, ADIPOR1, SH3RF1, ATP6V0E2, SCAP, ZC3H18, ZNF45, POLR3F, CSNK2A2, OGDH, PCTP, HIP1, DACT1, ANXA5, TNFAIP2,
CASC3, MAST3, PSIP1, NELFCD, PRR5L, PPP2R3A, KCNH1, TMEM218, ZNF800, BNIP2, NUP43, BSDC1, CKAP2

Decreased expression (140):
PNCK, FTCD, PGBD4, MPPED1, SYT4, RUBCNL, SCUBE3, GPR22, WDR72, TUSC1, LMO2, ASPG, GLRA3, TTLL2, FCGBP, SHISA7, LGR5, RASSF6, ATG4A, LDHC, CHRNB2, FAM110D, BIN2, CD8B, CSTL1,
DUSP9, FAM107A, SPMIP8, GDA, FOXD1, TMEM225B, FGF23, SLC26A9, ADGRE5, SLC46A1, LRRTM2, MUC1, LYST, NCF2, MUSTN1, H4C1, LST1, APBB1IP, RIPPLY2, NBPF8, FCN3, AMIGO1, LRRC3, DPRX, MAGEL2,
SVOP, SIDT1, ALOX15B, SLC6A13, ACSM5, UNC13D, LIN7B, VENTX, SAMD10, APLP1, ZNF91, FAM50B, GKAP1, SIRT6, TP53RK, PLCD3, ARMCX2, TAS2R30, CBLN1, CCK, CACNG5, C18orf54, GFM2, ZNF829, CFAP95,
POLR2D, WDR11, CPT1B, EIF4EBP1, LDB1, PCED1B, MAPKAPK2, ALG3, YARS2, POLD1, SPDYE10, CNN3, BRD3OS, EEF1G, BLZF1, SDR42E2, FAM161A, MYL7, ATOSA, NOX4, RHOC, FXYD6, ANAPC2, TMEM187, CDC20B,
NUDT17, KIF18B, GRPR, CEP83, NHSL2, ZNF23, THAP8, RUMY2, AP5B1, ATRIP, C6orf52, ARHGAP1, CALCOCO2, DOLPP1, PRH1, IFT81, IVNS1ABP, RIDA, TTYH2, ANKRD44, RAPH1, ZC4H2, LEF1, CAPN3, MDH1B,
S1PR1, UCK1, PLEKHG4, EXOC3, C12orf60, TRAF5, SORBS2, PGD, EIF2AK3, PZP, ASXL3, FBXL18, MTA2, HNRNPM, PRPF8

Gene list: ASPHD1
aspartate beta-hydroxylase domain containing 1 (NCBI Entrez Gene Database, 253982)
